Organism: Homo sapiens
Source: CM4AI KOLF21J CRISPRi Gene Perturbation Atlas, Harmonizome

Up-regulated genes (221):
ABCA6, ABCA8, ADAMTS15, ADH1A, ADRA2A, AGAP2, AGR3, AKR1B15, ALDH3B1, AMER2, APOBEC4, AQP10, ARHGDIG, ASB9, ASTL, ATG12, ATOH1, ATOH7, ATP5F1D, AVL9, AZU1, B4GALNT1, BCL2L12, BCL6B, BET1L,
BHLHA9, BLM, BLNK, C1orf146, C1orf87, C3AR1, C7orf57, CACNB3, CAMP, CCDC197, CCDC9B, CD69, CDKN2A, CFAP97D1, CLCA4, CLEC18B, CLEC7A, CNST, CPA4, CPB2, CPNE6, CPSF1, CPXM1, CRHR1, CRYAA,
CSDC2, CST4, CSTL1, CTAGE4, CXCL1, CYP26C1, CYS1, DCAF13, DDX39B, DERPC, DHRS7, DLK1, DMBX1, DOK7, DQX1, DUSP18, EIF4ENIF1, EMC8, EMP1, ENTPD8, EPX, ETV3L, EVI2A, EVPL, FAM186A,
FETUB, FMOD, FNDC11, FOXP2, FOXR1, FRMPD2, FUT3, GARIN6, GGN, GHRL, GIPR, GLP2R, GLT8D2, GRIN3B, GYPE, HBQ1, HCRTR2, HK1, HP, HRCT1, HTR6, IER5L, IL16, ITIH2, ITIH6,
IZUMO2, JCHAIN, KASH5, KBTBD13, KCNE4, KCNH3, KCNJ1, KDM4A, KLLN, KLRF1, KRT3, KRT80, LCN15, LEP, LHX9, LOC124906010, LRRC24, LRRC3, LTB, MBNL2, MKRN3, MOB3C, MRPL14, MYOM2, NAPSA,
NDST4, NKX1-2, NLRP14, NOBOX, NOTO, NPPA, OASL, OPHN1, OPLAH, P2RY8, PAX7, PCDHAC1, PCDHB4, PDE6A, PDK4, PGA5, PI15, PI4K2B, PIK3C2G, PITX3, PLAAT2, PLB1, PLEKHG7, PLN, POSTN,
POTEI, PROC, PRR15L, PRRX1, PTDSS2, QRFPR, RAB44, RASSF10, RBPJL, REN, RNASE1, RNF113B, RPS7, RRP9, RSPO1, RTCA, RTL5, RYR1, SCARA5, SCN10A, SCN2B, SFTPB, SGPP2, SLC24A5, SLC35E3,
SLC35F6, SMIM43, SNAP23, SORCS1, SPDEF, SPI1, SPINK1, SPINK13, SPINK9, SRGN, ST6GALNAC2, STAP2, STYXL2, TAS1R1, TDO2, TEX26, TEX52, TMEM238L, TMEM45B, TMEM67, TNFRSF6B, TNFSF4, TRADD, TRDN, TRIM10,
TRIM8, TRPM5, TRPM8, TRPV3, TRPV5, TTC9B, TTLL10, TTLL8, UBE2QL1, UNC13C, UNC93A, USP26, VN1R1, VSIG1, WNT2, WNT5A, YRDC, ZNF280A, ZNF467, ZNF503, ZSWIM9

Silenced gene: TRMT61B
